Gene list: Glycyrrhizic acid_A498
Species: Homo sapiens
Database: Harmonizome dataset Tahoe Therapeutics Tahoe 100M Perturbation Atlas
Description: Glycyrrhizic acid perturbation in A498 cell line (Tahoe Therapeutics)
Set type: drug perturbation
Association: gene-drug perturbation associations by differential expression of gene following drug perturbation
Measurement: gene expression by RNA-seq

Increased expression (100):
FTH1 FLNA EEF1G SERPINE1 TGFBI EEF2 GPC6 IGFBP3 KCNMA1 GAPDH PABPC1 NAV2 FRMD4A ATP13A3 PKM POTEF TRIO FAT1 NUFIP2 PPP1R15B P4HB ACTG1 ITGA3 PHLDA1 LENG8
LDHA SOD2 PFN1 CNOT1 MDM2 ABTB3 PDIA3 CADM1 FLNC FKBP10 ICAM1 SPAG9 UBA6 MYADM STOM ABCA1 CD68 AGAP1 PTBP3 PGK1 FNDC3B BIRC6 HMGA1 TUBB YWHAQ
ADAM9 BHLHE40 FN1 KIRREL3 UBR4 SLC2A1 ANXA5 YTHDF3 NCOR2 KIRREL1 RPN1 CCNL1 RUNX2 ZMIZ1 ATXN2L SCD AGRN FOXO3 LOC112694756 ITPR3 AKT3 WDR43 KHDC4 MRPS6 PML
RAD23B CAPRIN1 TNFRSF10B PTBP1 UAP1 CYLD BNC2 ZFAND3 LMAN1 HSPG2 AKR1B1 PLEC RAB1A ANKRD10 ADGRG1 GANAB SCFD2 RNF220 YWHAG ARFGAP1 FOXK1 RBM33 SLC5A3 KLF7 SRRM2

Decreased expression (100):
- ASPH (aspartate beta-hydroxylase)
- FTL (ferritin light chain)
- TXNRD1 (thioredoxin reductase 1)
- TMSB10 (thymosin beta 10)
- ARL6IP1 (ARL6 interacting reticulophagy regulator 1)
- NPM1 (nucleophosmin 1)
- VIM (vimentin)
- HSP90AB1 (heat shock protein 90 alpha family class B member 1)
- NAMPT (nicotinamide phosphoribosyltransferase)
- CALM2 (calmodulin 2)
- APOL1 (apolipoprotein L1)
- PTMA (prothymosin alpha)
- KYNU (kynureninase)
- RAI14 (retinoic acid induced 14)
- EXT1 (exostosin glycosyltransferase 1)
- HSPA5 (heat shock protein family A (Hsp70) member 5)
- CENPF (centromere protein F)
- ITGB1 (integrin subunit beta 1)
- RRBP1 (ribosome binding protein 1)
- HSP90B1 (heat shock protein 90 beta family member 1)
- B2M (beta-2-microglobulin)
- PLOD2 (procollagen-lysine,2-oxoglutarate 5-dioxygenase 2)
- CANX (calnexin)
- DNAJA1 (DnaJ heat shock protein family (Hsp40) member A1)
- PARP14 (poly(ADP-ribose) polymerase family member 14)
- ATP1B1 (ATPase Na+/K+ transporting subunit beta 1)
- NFE2L2 (NFE2 like bZIP transcription factor 2)
- RPS2 (ribosomal protein S2)
- TPM3 (tropomyosin 3)
- DDIT4 (DNA damage inducible transcript 4)
- RPL26 (ribosomal protein L26)
- RPS6 (ribosomal protein S6)
- TOP2A (DNA topoisomerase II alpha)
- RPL31 (ribosomal protein L31)
- STAT1 (signal transducer and activator of transcription 1)
- ZFP36L1 (ZFP36 like 1 zinc finger CCCH-type)
- TPT1 (tumor protein, translationally-controlled 1)
- NUCKS1 (nuclear casein kinase and cyclin dependent kinase substrate 1)
- EIF1 (eukaryotic translation initiation factor 1)
- KTN1 (kinectin 1)
- RPS8 (ribosomal protein S8)
- YWHAZ (tyrosine 3-monooxygenase/tryptophan 5-monooxygenase activation protein zeta)
- S100A10 (S100 calcium binding protein A10)
- LITAF (lipopolysaccharide induced TNF factor)
- RPS27A (ribosomal protein S27a)
- GOLGB1 (golgin B1)
- HNRNPH1 (heterogeneous nuclear ribonucleoprotein H1)
- RPS24 (ribosomal protein S24)
- IFIT3 (interferon induced protein with tetratricopeptide repeats 3)
- RPL19 (ribosomal protein L19)
- RPS5 (ribosomal protein S5)
- CCT5 (chaperonin containing TCP1 subunit 5)
- RPS12 (ribosomal protein S12)
- CCL2 (C-C motif chemokine ligand 2)
- MX1 (MX dynamin like GTPase 1)
- RPS17 (ribosomal protein S17)
- RSL1D1 (ribosomal L1 domain containing 1)
- SLFN5 (schlafen family member 5)
- IFIT2 (interferon induced protein with tetratricopeptide repeats 2)
- RIGI (RNA sensor RIG-I)
- VCAN (versican)
- ASPM (assembly factor for spindle microtubules)
- CKAP5 (cytoskeleton associated protein 5)
- NRIP1 (nuclear receptor interacting protein 1)
- RPL12 (ribosomal protein L12)
- TAX1BP1 (Tax1 binding protein 1)
- MAP3K20 (mitogen-activated protein kinase kinase kinase 20)
- SET (SET nuclear proto-oncogene)
- SLC7A11 (solute carrier family 7 member 11)
- TKT (transketolase)
- IFIH1 (interferon induced with helicase C domain 1)
- VCL (vinculin)
- TPM4 (tropomyosin 4)
- RAB10 (RAB10, member RAS oncogene family)
- SQSTM1 (sequestosome 1)
- ANXA1 (annexin A1)
- CSNK1A1 (casein kinase 1 alpha 1)
- GOLGA3 (golgin A3)
- NAP1L1 (nucleosome assembly protein 1 like 1)
- SKAP2 (src kinase associated phosphoprotein 2)
- EIF2AK2 (eukaryotic translation initiation factor 2 alpha kinase 2)
- CBX3 (chromobox 3)
- VCP (valosin containing protein)
- TFPI2 (tissue factor pathway inhibitor 2)
- ZSWIM6 (zinc finger SWIM-type containing 6)
- TUSC3 (tumor suppressor candidate 3)
- EIF4G1 (eukaryotic translation initiation factor 4 gamma 1)
- GCLM (glutamate-cysteine ligase modifier subunit)
- BOD1L1 (biorientation of chromosomes in cell division 1 like 1)
- PDE4D (phosphodiesterase 4D)
- PDIA6 (protein disulfide isomerase family A member 6)
- SETX (senataxin)
- RBBP6 (RB binding protein 6, ubiquitin ligase)
- TPR (translocated promoter region, nuclear basket protein)
- RPS3 (ribosomal protein S3)
- TUT7 (terminal uridylyl transferase 7)
- ASAP1 (ArfGAP with SH3 domain, ankyrin repeat and PH domain 1)
- TAF15 (TATA-box binding protein associated factor 15)
- MKI67 (marker of proliferation Ki-67)
- GLIS3 (GLIS family zinc finger 3)
